Gene set: VRK1 knockdown 96h A549
Species: Homo sapiens
Database: Enrichr library L1000 Kinase and GPCR Perturbations
Set type: genes differentially expressed after knockdown, knockout, mutation or overexpression of the named gene
Resource: https://clue.io/

Up-regulated or higher (300):
IHH, CA5B, SPHK2, GUCY2F, MAPK11, NEUROD6, MTMR10, PBX2, PRDM16, CHD4, HHLA2, VDR, BRAP, ELAVL2, THPO, OR2J2, APOE, PHF2, TULP1, NR2E1, PPP2CB, MTOR, KRT83, COL19A1, GFM1,
TNFRSF8, AMELX, SCN10A, CHRNA4, OR7A17, HOXA2, OR7E19P, SP4, RPS6, PLAAT2, PDE11A, NDST2, RPL9, HLA-DRB6, PHLPP2, CSDC2, ASMTL-AS1, ANKRD40CL, TRBV10-2, PTCH2, SNED1, BTC, NOP14-AS1, KRT38, IL5RA,
OR7A5, BMP15, PIWIL2, DMC1, ZNF79, SPACA9, WRAP73, SENP5, TRIM10, MUSK, CCDC82, TMC7, MIER2, SPATA2, WNT1, TULP2, RPL37, RPS28, HS3ST3B1, PPP4R4, TRPC7, CNBP, MEGF8, LPAR2, OR2B6,
GTPBP10, PHEX, LOC440792, RPL7A, IL26, TPT1, ERBB3, FCAR, CEACAM7, LGALS13, ZNF696, PIK3R4, S1PR2, IMPG2, BTNL3, TNNI3K, DHRS12, KPNA1, ZNF324, HES2, DAPK2, PRKRIP1, CTAGE11P, GABRQ, AKAP17A,
RPL10, NEU2, PLXNB1, CHAT, IQCH, PDE12, ZNF143, CHRNB3, FOXH1, NPFF, CDKL3, RRH, SLC5A7, SIRT4, VIPR2, NPY2R, AUH, OR2J3, PRDM9, OBSL1, TAS2R14, CMKLR2, AMOT, HEXA-AS1, BLZF1,
C2CD2L, OSBPL7, CAB39L, TLX2, SLC6A2, LSM14B, SCRN3, ACSL6, TNFSF15, FGF4, BCO1, PCDHB1, MAN2C1, OR1D2, FKRP, RPS19, RPS13, TRHR, IFNA10, SRP14, WDR55, MPP2, KLHL18, MZF1, EMP1,
IL17A, IFNA21, ADCY6, PVT1, SLC2A4, ARL4D, WNT2B, DIS3, MAGEC3, INPP5E, DEPDC5, LINC01963, HTR6, JPH2, SYF2, B3GALT1, PRDM5, OPRK1, ATG4B, STK38, SLC26A3, WNT11, ZNF45, LOC100507284, GNAO1,
CARD14, ACOT11, IL2RA, ZNF778, HNF4G, AVEN, MSI1, RGS6, TIGD6, SP3P, SIK2, TRIM3, RAB7A, DOCK5, BTN2A3P, CEACAM21, KCNK10, SNAPC4, HTR1E, CT55, RDH5, CLSPN, GPR75, OVOL1, PTCH1,
NUDT7, DNMT3L, TSPAN2, GEMIN8, NUFIP1, TFIP11, RPS20, MAGIX, CYLC1, RREB1, PSORS1C1, OR5I1, RPS24, CD2BP2, FFAR2, MAST2, ZNF639, CLCN2, CYP2U1, CACNA1C, RAD50, ZNF3, LOC257152, MAGEB3, RPS15,
MC2R, GPR32, CST8, MARK2, PIBF1, ZNF613, DHX34, DBP, URB1, HCRTR1, TRAV8-3, MSX2, MTNR1A, SCAND2P, PCDHGA11, SMAD9, INE1, ROS1, CEACAM4, EDA, RUNX2, TRPC5, CEACAM3, LINC00474, ETV3,
CPLANE2, PADI4, BET1L, ADH1C, UBR2, LHCGR, CTIF, PRKACG, FOLR3, TBX1, GFRA2, ADAM20, TAOK2, FAM66D, FAM204A, MMP26, BAZ2A, LCOR, OR2H1, CATSPERB, GPX5, TRPM3, OR1F2P, DIAPH2-AS1, FBXW10B,
DCAF4, ZNF214, FBXO38, NGF, LOC729164, PHKG2, CRISP1, TNFSF14, ADAM5, MAGEB4, CEP162, KRT37, RANBP10, MBD4, SLC19A4P, LOC100130331, VSIG10, CPLANE1, VPS13D, TSC1, SPACA1, EMSY, TAS2R8, CSNK1E, CIITA

Down-regulated or lower (300):
ZIC4, DRG2, SIVA1, ZNF518A, NUBP2, MED27, CKLF, PKN1, SGCA, BAIAP2, ENTPD2, TRAF2, MAP2K2, PCYT1B, SSTR5, GLRA1, CNKSR1, MRPL52, KRABD4, BMP2K, ITGB5, MRPL11, VEZT, UBE2C, IPO8,
XKR8, CDT1, SIPA1L3, GPR27, SLC16A5, PSMB6, NEIL3, SKP2, BLVRA, TBL3, FKBP15, HP1BP3, DCTN1, CHTOP, MXD4, REPS1, BABAM1, PKD2L1, PRPF31, ADRA1A, RGS14, TNK1, KAT6A, DCAF15, NT5C,
PEMT, NTHL1, CNTN1, CLN6, PARP1, REX1BD, SOCS3, TRAIP, DRAP1, CENPM, ANKRD40, COLGALT1, SNTB2, BCL7C, DGCR5, TRPM2, WDR91, PCNA, NCAPH2, SCAMP3, DCAF11, HJURP, PSMC5, PHLDB1, RNF144A,
CDK13, PKNOX1, GPATCH4, SNRPC, ZNF460, PSMD4, FGD2, COL4A3, ABCC8, TEDAR, MFSD12, PMF1, CTDSPL, TCF20, FASTK, RANGAP1, TMEM258, MYDGF, GEMIN2, TBC1D22A, KIF20B, ADCK2, RABGGTA, GUCY1B2, BIRC5,
ZBTB14, RIN3, HSD17B10, LSM4, NUP93, INTS15, PARD3, YIF1B, SSNA1, TSPAN15, CUL2, TAFAZZIN, COMMD9, MRPL24, MYC, RFXAP, SHBG, LYPLA2, ZNF335, TONSL, TMEM161A, ZNF32, QTGAL, SZRD1, GALK2,
TEX264, VPS37A, PTPA, CLOCK, NEURL1, POR, ACKR2, TMCO1, XRCC6, ATAD5, DEF6, EXD3, RIC8B, UPK3A, TCF12, BRF1, EIF2AK2, SNX6, TIMM17B, SUMO4, PIGC, CCDC86, PKMYT1, BCL2L1, MPIG6B,
ZNF362, CPN1, ERCC6L, TAF6, RPN1, PCDHA9, E2F1, SPSB3, BAIAP3, CENPO, TK1, TAF9B, FUS, PDIA4, DCLK2, BUB1, PUF60, YJU2, LSM12, NCKIPSD, TUBA3D, RGS12, SLC2A4RG, SCIN, MLST8,
COX10, PBRM1, SYT5, WRAP53, COPS3, HSPB1, JPT2, SPAG8, CLPP, NUP85, RAD54L, PIMREG, IGHG1, GPR137, MRE11, MRPS34, SPIDR, MLH3, PLK4, MAPK8IP3, KIF24, MLLT10, GSK3A, VSX1, PHC3,
IFT27, CHAF1B, MVK, PGRMC1, PAX7, TTLL12, LRP1B, PMVK, COTL1, PPIEL, TNRC6B, NIN, P2RX7, OXCT2, TELO2, SPECC1L, EPO, KIF26B, CHST8, TLE6, MOGS, GADD45GIP1, SNX27, ENTREP3, AGFG2,
WDR59, GNB2, POLH, AIP, TSR3, ATF7IP, WDHD1, HMG20B, ACTB, FNTA, PSME1, SIX5, NKX2-8, ZMAT5, RPS29, MMP11, ISOC2, TEX13A, FZR1, POU3F1, PRKCG, PCBD1, TYMS, TIMELESS, AOC4P,
ADISSP, AKAP10, PDE6B, SF3A2, H2AX, EWSR1, SNX29, GNPTAB, CCL27, SSR2, RTEL1, PPP2R5D, DCC, XRCC3, TBL2, CORIN, BRCA2, KPLCE, SEM1, CEP152, LMX1B, RPL37A, FOXN2, CDKL5, DNAAF8,
DUS2, ACYP1, NAA38, SMYD5, SLC15A1, ZNF76, ADM2, RCAN3, GMEB1, POLR2A, NT5M, RENBP, STUB1, VPS26A, DOC2B, CCDC22, KIR2DS5, B9D1, CTPS2, PFN1, CEP250, RNPS1, PRSS23, RPS2, LINC00260
